Cxcr4 KO mouse GSE48788 sample 3102
Mus musculus, Enrichr library Gene Perturbations from GEO

Study: GSE48788
Set type: genes differentially expressed after knockdown, knockout, mutation or overexpression of the named gene
Resource: http://www.ncbi.nlm.nih.gov/geo/

Up-regulated or higher (243):
Smim11, Herpud1, Tmem229a, Carnmt1, Sypl2, Thsd7b, Tex14, Pou2af1, Igsf21, Ly6e, Atp6v0a4, Bcas1, Gap43, Kif23, Marchf8, Rrh, Spag7, 1700013G24Rik, Hmgn5, Ecel1, Hspb8, Atp6v1g1, Spp1, Gins4, Ostf1,
H1f2, Fam107a, Meis1, Pcgf1, Arhgef39, Tsc22d3, Slc11a2, Reep4, Mt3, Mfap4, Plekho2, Nek3, Cdk5rap1, Dlgap5, Trim54, Slc47a1, Zfp583, Mgp, Cbs, Lurap1l, Zfas1, Corin, Zfp185, Cldn1, Krt13,
Ecrg4, Per1, Clic6, Chrd, Klf9, Mt1, Pvalb, Necab3, Plp1, Cryab, Rnaset2b, Lrig3, Sostdc1, Emb, Cacng8, Map3k6, Timm17a, Rpl7a, Cartpt, Egr1, Cldn2, Gpr17, Dhx32, Cbln4, Ezr,
Enpp6, Sfrp1, Kazn, Uncx, Cd9, Eif2s3y, Aspm, Bcl2l13, Immp2l, Hpca, Ugt8a, Etaa1, Rgs7bp, Ankrd9, Fa2h, Mfap5, Csrnp1, Slc30a10, Pif1, Nmrk1, Spata7, Insm2, Ca3, Cc2d1b, Kdm5d,
Nup210, Nudt21, Xlr4a, Chac1, Gh, Fzd7, Ninl, Rfxank, Folr1, Depp1, Ttc4, Fibcd1, Sun2, Agt, Pclaf, Peli2, Qpct, Csad, Usp46, Hes6, Hk2, Chrna3, Dctn1, Nrn1, Slc17a7,
Ddit4, Whrn, Gng12, Slc27a1, Trhde, Tlx3, Chst2, Aldoc, Or2ag20, Ddx3y, Fgf8, Serinc2, Clu, Josd2, Popdc3, Plch2, Fos, Optn, Sdc4, Thrsp, Rapgef4, Mims2, Barhl1, Siva1, Ntn4,
Prkcb, Tmem176b, Frat2, 1810009N02Rik, Scd1, Prkcq, Zfp414, Mtcl1, Erdr1x, Mag, Reln, Cplx2, Ucma, Edn1, Mertk, Hsd11b1, Trim72, Brcc3dc, Abhd3, Ca12, Cnih2, Sfrp2, Mbp, Atp6v0e, Nfkbia,
Mybpc1, Aqp4, Mnd1, Kcnk1, Tprn, Hspa1l, Mpz, Scnn1a, Sema5a, Cadps2, Cldn10, Mypop, Itga7, Rab15, Insm1, Lcn2, Dydc2, Rnasek, Ca14, Fam78a, Loxl1, Xrcc1, Ccdc71, Pcsk9, Lgi3,
Mpp3, Vegfd, Tbata, Wdr3, Pde2a, Tnfaip8l3, Lims2, Abtb3, Dpep1, Scrg1, Ptch2, Hoxa2, Pigb, Ctsw, Cox7a2l, Eln, Rpl13a, Ctse, Clmp, S100a1, Fgd6, Abcg1, Mdga1, Tmem82, Bcan,
Gpr153, Cd63, Ptpn4, Hey1, Ephx1, Ppm1k, Cog1, Vgf, Tmem132e, Tmem60, Atoh7, H2-T13, Mia, Npas2, Icmt, Pm20d2, Pcdha9, Supt4b

Down-regulated or lower (357):
1700071K01Rik, 4921504E06Rik, Grp, 5730409E04Rik, 6430548M08Rik, a, A4galt, Abhd12, Acadsb, Ache, Ackr5, Adamts19, Adh1, Afg3l1, Ago2, Agpat5, Agps, Ahsp, AI182371, Akap14, Akr1c19, Alas2, Aldh1a2, Angpt2, Angptl4,
Anxa2, Anxa5, Anxa6, Ap3m1, Apbb2, Aplnr, Apod, Arap3, Arhgap29, Arl4c, Arl8a, Arpc1b, Ascl1, Atf4, Axl, Bach1, Bax, BC022687, Bcl6b, Bgn, Bicc1, Bmp7, Bop1, Bst2, C130074G19Rik,
C1qtnf2, Cacna2d1, Cacng4, Calb2, Cav1, Cavin3, Ccnd2, Cd248, Cdc25a, Cdh5, Cdkn1c, Chmp1a, Chst7, Cldn11, Cmpk2, Cntnap5b, Col11a2, Col15a1, Col1a1, Col23a1, Col26a1, Col2a1, Col4a1, Col4a2, Col4a5,
Col4a6, Col5a1, Col6a1, Cp, Crtac1, Crym, Ctsk, Cxcl12, Cxcr4, Cxxc4, Cyp1b1, Cyria, Dab2, Dbpht2, Dbx1, Dcn, Defb50, Dipk1c, Dll1, Dnd1, Drp2, Dynll2, Ednrb, Efemp2, Efna1,
Egfl7, Eif2s3x, Emilin1, Emp1, Emp3, Eng, Enpp1, Ephb1, Esam, Ets2, F13a1, Fam171a1, Fam177a, Fcgrt, Fcna, Fgf15, Fjx1, Fkbp10, Flrt1, Fmo1, Fn3krp, Foxc1, Fscn1, Fzd10, Gad1,
Gadd45b, Gadd45g, Rgs16, Gdf10, Gja1, Gja4, Gjb2, Gnptab, Gpr135, Gpr141, Gria1, Gstm2, H19, H3c1, Hba-a1, Hbb-bt, Hbq1a, Hes5, Hhex, Hic1, Hip1, Hmgcs2, Hmox1, Hpgd, Hspa12b,
Hspg2, Htt, Icam1, Icam2, Ier5l, Ifi27, Ifi27l2a, Ifitm3, Igdcc3, Igf2, Igf2bp2, Igfbp4, Ina, Inhbb, Inka1, Irx3, Irx5, Kansl1l, Katnal1, Kcnf1, Kcnj8, Kcnu1, Kdm6a, Kpnb1, Lama1,
Lama2, Lgals1, Lhx5, Lhx9, Litaf, Lmcd1, Lox, Lpar1, Lpin2, Lrrc3, Lrrk1, Ltb4r1, Lum, Lyl1, Lypd1, Lypd2, Lypd6, Lyve1, Mboat1, Mboat2, Megf10, Mest, Metrn, Mettl27, Mgarp,
Mgat3, Mmp17, Mmp9, Mmrn2, Moap1, Moxd1, Mrc1, Msx1, Msx2, Mylk, Ncor1, Nes, Neurog2, Nfatc4, Nid1, Nid2, Notch1, Notch3, Nox4, Nrxn3, Nupr1, Nxph1, Optc, Id3, Osr1,
Otx1, Pcdhb12, Pcolce, Pcyt1a, Pdgfrb, Pdk1, Pdlim3, Pf4, Pgk1, Pgm2l1, Pgm5, Pgpep1, Pigz, Plac9, Plekha2, Pls3, Pltp, Plxna2, Pmpca, Pole, Ppm1l, Ppp3r1, Prcp, Prepl, Prmt8,
Prnd, Prokr2, Pter, Ptf1a, Ptgds, Ptgis, Pth1r, Ptprt, Ptx3, Pxdc1, Ralb, Ramp2, Ranbp3l, Rarres2, Rasgrp3, Rassf10, Rbl1, Rbp1, Rcan2, Rec8, Retsat, Rftn2, Rgl1, Rgs4, Rgs5,
Rlbp1, Ror2, Rps25, Rxfp3, Rxrg, S100a6, Samd9l, Scarf1, Scarf2, Serpinf1, Sh3pxd2b, Shroom3, Sidt1, Skor1, Slc13a4, Slc22a6, Slc25a10, Slc30a1, Slc32a1, Slc35e3, Slc35f1, Nat2, Slc38a5, Slc40a1, Slc4a1,
Slc6a12, Slc6a13, Slc7a11, Smad3, Smim19, Sox18, Spock3, Spon2, Sstr1, Stab1, Stard8, Stmn4, Tcaf2, Tcof1, Tek, Tenm4, Tesk1, Tfap2a, Tfap2b, Tfap2c, Tfap2d, Tfap4, Tgfb1, Tgfbi, Tgm2,
Thbs2, Thsd1, Timp1, Tmem158, Tmem167, Tmem204, Tmem254, Tmem255a, Tnfrsf19, Tomm22, Tril, Trpc3, Ttr, Tubb3, Tubb6, Txnip, Uaca, Uap1l1, Uba7, Vapb, Vcl, Vim, Vstm2b, Vtn, Wif1,
Wnt5a, Xist, Ydjc, Zbtb7a, Zfhx3, Zfp326, Zfp536
